Organism: Rattus norvegicus
Source: Enrichr library TG GATES 2020
Set type: genes differentially expressed in rat or human cells and tissues after a compound
Resource: https://toxico.nibiohn.go.jp/english/

Genes (765):
Fgl2 Eid2 Dhfr Shb Pla2g10 Hook3 Klhl35 Herc6 Il1r1 Scyl3 Smc2 Plxna2 Ezr Acacb Parp14 Gbx2 Zeb2 Nr3c1 Cpap Mgat4b Pgrmc2 Prrc2b Bcl11a Cfap20 Ppia
Tap1 Hmcn2 Fgf10 Itga6 Slc10a2 Mia3 Plppr3 Siah2 Ctr9 Fbxo33 RGD1308143 Atp8a1 LOC102552343 Prodh1 Pld3 Irf1 Igsf5 Acta1 Selenop Numb Cklf Fzr1 Cgn Hyls1 Commd10
Serpinb9 Slc67a2 Apol7a Phf6 Zmym1 Ankrd13c Pnkd Reps2 Glcci1 Slc6a17 Bmyc Ip6k2 Obi1 Asb3 Tnfaip2 Sdc1 Serinc5 Suds3 Klhl11 Pgpep1 Gpr62 Btbd2 Zfpm1 Chek1 Rab11fip5
Fxyd1 Hsf2 LOC102554026 Cd82 Dpy19l3 Cacng2 Palmd Kctd11 Aftph Rab33b Tgfb2 Cth Kcnip1 Tmem127 Klhl15 Ccdc107 Galnt1 Slc34a2 Socs5 Pde12 Sphk2 Krt10 Ssbp3 Irf9 Mnat1
Slc30a10 Ahctf1 Mest Gucy1b2 MFAP1B Lpgat1 Il33 Nectin2 Clcn1 Zfp688 Fcrla Nox4 Cacna1a Zkscan1 Mapk4 Rap2c Pde8b Pbx2 RT1-S3 Tcerg1 Anks1b Jup Heca Hdgf Lrp2
St6galnac4 TCPM1 Sigmar1 Scap Irf7 Trpm7 Kank2 Thoc5 Carhsp1 Hps6 Sema6a C5h1orf50 Cldn25 Pkdcc Ldaf1 Pdcd4 Inhba Zfp189 Ano9 Znrf3 Gpatch4 Tyw1 Vav2 Rassf3 Gsap
Zbtb34 Pcyox1 Fmo2 LOC100910524 Ap3s1 Zbtb35 Ucn2 Slc38a3 Ttc8 Polg Dipk1a Mcm4 Lin9 Thoc2 Ccnd1 Ncoa5 Pierce1 Pla2g12a Foxa2 Kdm2a Paqr8 Dnaaf9 Helz2 Taf15 Fadd
Foxp1 Rtp3 Wwc1 Olr59 Htatsf1 Hsp90ab1-ps23 Ddx52 Ppfibp1 Eif4e3 Mkrn1 Glce Sgk3 Cyp4f17 Pigz Myo1d Trmt10b Trim5 Psmc6 Acbd5 Gga2 Ubqln2 Slfn3 Rpia Gpsm2 Agap2
Wwc2 Parp12 Gabra3 Evpl Aktip Vps26b Lif Usp24 Ebag9 ALDR5 Cd47 Appbp2 Gck Hnrnpll P2ry14 Hycc2 Slc35a1 Atp11a Dnaaf1 Tzmp1 Adprm Sh3yl1 Rab11a Psip1 Serf1
Lap3 Crb3 Fndc3a Rassf8 S1pr1 Dock9 Ccdc25 Rcbtb2 Cav2 Fahd1 Arhgap18 LOC102550682 Zfp958l1 Art1 Kif16b Pfkfb1 Steap3 Sh3d19 Zfp213 Gyg1 Slc39a8 Ccdc59 Rbm34 Tbl1x Grm1
Plce1 Galc Cxcl13 Fads1 Syne2 Efr3a Ccl21 Tmem9 Shank2 Rab40b Frmd6 Vwa3a Klf3 Pcgf6 Dipk2a Prkaca Polr1f Tnfaip8 Itsn2 Cdkl5 Prdm10 Slco1a4 Glt8d1 Por Herc3
Crem Dtx3l Hmgcr Gbp2 St8sia2 Hdac2 Ttbk2 Cenpk Myorg Rtn4rl1 Irf2bp2 Hnrnpa1 Med30 Rffl Slc38a9 Ifi44 Arhgap42 Crnkl1 Slc6a9 Raph1 Ppp4r2 Phf14 Ubn1 Epcam Zfp780b
Exosc3 Pxylp1 Homer1 St13 Lenep Sppl2a LOC102546400 LOC102551211 Coq8a Psen2 Dpagt1 Ctdspl2 Erbin Pdgfrb Basp1 Wipf1 Gucy1b1 Ciroz Poteml2 Ctps2 Ipp Sec22b Zfp652 Mapk1ip1l Snapc3
Vars2 Pcm1 Ppp1r21 Dnajc24 Rbbp6 Pik3c2a Plekhb1 Cirbp Ubash3b Cdk5r2 Tent5a Ggn Nasp Nectin3 Spg21 Atxn7l2 Nkx6-2 Cenpl Nt5e Cmtm6 Lpin1 Rora Cdkn2aip Il1a 2610008E11Rikl
Arhgap24 Mcu LOC100910973 Akap12 Msantd4 Ube3a Baz1a Ap1s2 Mfap3 Sfxn5 Itgav LOC102549521 Celsr3 Gkap1 Rbl1 Cdh2 Nexn Cacna1f LOC102555644 Marcks Caprin2 C2cd2l Asph Mettl15 Lingo1
Gnai2 Glrx Parp9 Prrt4 Rabgap1 Cep76 Brd10 Prcp LOC102555078 Tceal1 Sod3 Asmtl Nlk Vsig10 Erp44 Icoslg Stk10 Sec24b Chst12 Ccdc90b Macir Laptm4b Nedd9 Gin1 Arhgap35
Mex3b Ifit3 Nenf Zfp729 Rpap2 Slc71a2 Cutc Rps6ka3 Stk24 Zfp68 Nacc2 Wnk1 Snx27 Mtdh Zfp367 Srsf9 Ppp1r12a RGD1559600 Shisa3 Akirin1 Cys1 Dmac2l Ttyh3 Exo5 Slfn5
Fkbp5 Tiam1 Adipor2 Anpep Stac3 Gapvd1 Tcea3 Anks4b Zdhhc23 Cep72 Pnmt Rassf6 Zfyve26 Ccnl2 Pfas Rala Pspc1 Emp1 Scn1b Defb19 Gpbp1 Mx2 Cttnbp2 Flii Celf1
Pum2 Ildr2 Lox Uri1 Mtrf1l TRIM34B Ufl1 Thnsl1 Rnf11l2 Abhd2 Capn8 Prxl2c Mx1 Adgrl2 Yeats4 Bdkrb2 Slc30a7 Ccna2 Barhl2 Hspa4 Nr1d1 Plin2 Tcf19 Hykk Eepd1
Zbtb38 Hdhd3 Tom1l2 Apol9a Lasp1 Nrip1 IRGM1 Pklr Plekha8 Mtf1 Nln Elovl2 Extl1 Insl6 Fyttd1 Tmem140 Il17ra Semg1 Igfbp5 Tmem43 Gbp7 Sbno1 Mindy3 Khdrbs3 Cnksr3
Tbc1d14 Tpst1 Pygl Ilf3 Elapor1 LOC100910650 Sumf1 Kxd1 Ppp1r14a Pex11a Spring1 Aqp8 Gata4 Thbd Topors Insig2 Cyp1a1 Palm2akap2 Mga Veph1 Nr2f6 LOC102548988 Hyal3 Sh3gl3 Ccdc127
Inpp5f Trem2 Tdp2 Eif4ebp3 Cenpe Tspyl1 Clasp1 Gng13 Cbx5 Vasp Wdtc1 Slc25a23 Tp53bp2 Tenm4 Usf2 Ankrd17 Ablim3 Lig3 Esrrg Ralgps2 Hspa1a LOC102554740 Fam149a Cnih4 Pde6g
Adam22 LOC100912305 Tnrc6a Bcor Plcxd2 Nadsyn1 Smc4 Fig4 Fbxl17l1 Fam20c Slc9d1 Ptpn3 Zbtb11 Dcp2 Abhd5 Commd1 Rdx Sox17 Rab4a Tfrc Rnasel Procr Frk Usp18 Isg15
Epc1 Cmpk2 Lims2 Lyst Trim8 Slc17a3 Rab8b Prorsd1 Rnf114 Fpgt Pdpk1 Cbx1 Rabgap1l Cnot6l Mab21l4 Ankrd1 Stra6l Rhof Mturn Phldb2 Rnf145 Washc4 Prkra Pls1 Csf1
Tnfaip8l1 Pold3 Ptprf Sco1 Wsb1 Zbtb6 Rbpj Nrep Pkp4 Ap1ar Lrp12 Dusp6 Crebzf Mast3 Pank2 Gramd4 Timp2 Crlf1 Mef2c Lix1l Eif2ak2 Ppp2r3c Bag1 Cyp1a2 Pigc
Rufy3 Slc2a13 Rbbp9 Slc13a4 Ppp2r5e Sobp Strn Hcn4 Poc1b Edem1 Tshz1 Ripk2 Mtmr6 Ago1 Tk1 Zfp704 Bckdha Gpr162 Tjp2 Gfod2 Cant1 Rcn1 Fmr1 Wtap St8sia1
Csrnp2 Ppwd1 Begain Ubl4a Lima1 Stard13 Chac2 Slc35b2 Usp25 Ackr3 Wasf1 Fbxo21 Sh3gl2 Znrf1 Lrat Cyp39a1 Igtp Ccnd2 Rcbtb1 Arhgap26 Ccnc Ccdc30 Cep70 Ube2d1 Smagp
GM20498 Tpm3 Ssx2ip Glod4 Litaf Fmo3 Scly Slc35d2 Ate1 Tbc1d31 Arhgap6 Tmem263 Hspa14 Bmp4 Tcf7l2 Rig1 Prex1 Znrf2 Cfl2 Fads2 Plpp6 Dhx9 Pnrc1 Phlda3 Itsn1
Tmem234 Atp8b1 Crybg2 Bend7 Paqr7 C5h1orf210 Galk2 Afg1l Hnrnpd Maged1 Tet3 Rnf141 Np4 Pmfbp1 Smap2 Plekhh3 Meis1 Tesc Ly6e Igfbp1 Mgll Gldc Zfhx3 Ppm1m Xiap
Ptbp3 Tnfrsf11b C1galt1 Hs2st1 Onecut2 Slc31a2 Slc17a4 Nmi Sfmbt1 Lrp5 Ube2h Csrp1 Slc25a16 Osgin1 Ankrd27 Ca8 Snrpb2 LOC100912577 Atxn7 Clic4 Prune1 Cyp4a3 Dnajc14 Eva1a Irgm2
Lgals3bp Me1 Gclm Vps13b Sec63 Mitd1 Pld1 Stau2 Akip1 Rab32 Fn3krp Cyp3a9 Prpsap2 MCHM2 Golph3l

Set: 9hr mexiletine
